Organism: Homo sapiens
Source: Enrichr library LINCS L1000 Chem Pert
Set type: genes differentially expressed after treatment with a drug or compound
Resource: https://clue.io/

Up-regulated or higher (91):
- BEX1 (brain expressed X-linked 1)
- UCHL1 (ubiquitin C-terminal hydrolase L1)
- CEMIP2 (cell migration inducing hyaluronidase 2)
- MT1M (metallothionein 1M)
- REG3A (regenerating family member 3 alpha)
- POR (cytochrome p450 oxidoreductase)
- SDC4 (syndecan 4)
- P4HA2 (prolyl 4-hydroxylase subunit alpha 2)
- SLC12A2 (solute carrier family 12 member 2)
- SCGB1A1 (secretoglobin family 1A member 1)
- SPINT1 (serine peptidase inhibitor, Kunitz type 1)
- MT1H (metallothionein 1H)
- ST6GALNAC2 (ST6 N-acetylgalactosaminide alpha-2,6-sialyltransferase 2)
- AHNAK (AHNAK nucleoprotein)
- LRP10 (LDL receptor related protein 10)
- CSRP1 (cysteine and glycine rich protein 1)
- PON2 (paraoxonase 2)
- NQO1 (NAD(P)H quinone dehydrogenase 1)
- FBXL12 (F-box and leucine rich repeat protein 12)
- EMP1 (epithelial membrane protein 1)
- CD46 (CD46 molecule)
- PAPSS1 (3'-phosphoadenosine 5'-phosphosulfate synthase 1)
- PLA2G2A (phospholipase A2 group IIA)
- HLA-DQA1 (major histocompatibility complex, class II, DQ alpha 1)
- CD24 (CD24 molecule)
- CMAHP (cytidine monophospho-N-acetylneuraminic acid hydroxylase, pseudogene)
- ATP1B3 (ATPase Na+/K+ transporting subunit beta 3)
- IL1B (interleukin 1 beta)
- DSP (desmoplakin)
- RRBP1 (ribosome binding protein 1)
- COL4A1 (collagen type IV alpha 1 chain)
- SLC39A14 (solute carrier family 39 member 14)
- TFRC (transferrin receptor)
- SOX9 (SRY-box transcription factor 9)
- ADIRF (adipogenesis regulatory factor)
- FADS3 (fatty acid desaturase 3)
- KRT19 (keratin 19)
- COL9A2 (collagen type IX alpha 2 chain)
- BTBD3 (BTB domain containing 3)
- AOC1 (amine oxidase copper containing 1)
- ID1 (inhibitor of DNA binding 1)
- RBP4 (retinol binding protein 4)
- LTBP1 (latent transforming growth factor beta binding protein 1)
- H2BC5 (H2B clustered histone 5)
- MMP2 (matrix metallopeptidase 2)
- ILK (integrin linked kinase)
- H2BC6 (H2B clustered histone 6)
- TUBB2A (tubulin beta 2A class IIa)
- SLC16A3 (solute carrier family 16 member 3)
- H1-2 (H1.2 linker histone, cluster member)
- MT1E (metallothionein 1E)
- CDH1 (cadherin 1)
- SEL1L3 (SEL1L family member 3)
- MT1X (metallothionein 1X)
- DSTN (destrin, actin depolymerizing factor)
- ITPR3 (inositol 1,4,5-trisphosphate receptor type 3)
- S100A7 (S100 calcium binding protein A7)
- TMBIM1 (transmembrane BAX inhibitor motif containing 1)
- C14orf132 (chromosome 14 open reading frame 132)
- EPB41L4B (erythrocyte membrane protein band 4.1 like 4B)
- PVALB (parvalbumin)
- RARRES1 (retinoic acid receptor responder 1)
- SLC30A1 (solute carrier family 30 member 1)
- GREM1 (gremlin 1, DAN family BMP antagonist)
- HMOX1 (heme oxygenase 1)
- H2BC12 (H2B clustered histone 12)
- H2AC6 (H2A clustered histone 6)
- CFB (complement factor B)
- MCOLN1 (mucolipin TRP cation channel 1)
- SERPINA3 (serpin family A member 3)
- MYL9 (myosin light chain 9)
- AKR1C1 (aldo-keto reductase family 1 member C1)
- FABP4 (fatty acid binding protein 4)
- CD9 (CD9 molecule)
- CD55 (CD55 molecule (Cromer blood group))
- SLC25A4 (solute carrier family 25 member 4)
- CEMIP (cell migration inducing hyaluronidase 1)
- POU2AF1 (POU class 2 homeobox associating factor 1)
- ALDOC (aldolase, fructose-bisphosphate C)
- S100A10 (S100 calcium binding protein A10)
- H2BC12L (H2B clustered histone 12 like)
- MT1F (metallothionein 1F)
- TP53I3 (tumor protein p53 inducible protein 3)
- NEBL (nebulette)
- COL9A3 (collagen type IX alpha 3 chain)
- NEFH (neurofilament heavy chain)
- CYB5R1 (cytochrome b5 reductase 1)
- MLLT11 (MLLT11 transcription factor 7 cofactor)
- MT1G (metallothionein 1G)
- ITGAV (integrin subunit alpha V)
- ANXA4 (annexin A4)

Down-regulated or lower (92):
- APOBEC3B (apolipoprotein B mRNA editing enzyme catalytic subunit 3B)
- AQP3 (aquaporin 3 (Gill blood group))
- ARG1 (arginase 1)
- ARPP19 (cAMP regulated phosphoprotein 19)
- ASPM (assembly factor for spindle microtubules)
- AURKA (aurora kinase A)
- AURKB (aurora kinase B)
- BCHE (butyrylcholinesterase)
- BDH1 (3-hydroxybutyrate dehydrogenase 1)
- BIRC5 (baculoviral IAP repeat containing 5)
- BLMH (bleomycin hydrolase)
- BUB1 (BUB1 mitotic checkpoint serine/threonine kinase)
- CCNA2 (cyclin A2)
- CCND2 (cyclin D2)
- CCNF (cyclin F)
- CDC20 (cell division cycle 20)
- CDC45 (cell division cycle 45)
- CDCA3 (cell division cycle associated 3)
- CDK1 (cyclin dependent kinase 1)
- CENPA (centromere protein A)
- CENPF (centromere protein F)
- CETN3 (centrin 3)
- CHEK2 (checkpoint kinase 2)
- CKS1B (CDC28 protein kinase regulatory subunit 1B)
- CKS2 (CDC28 protein kinase regulatory subunit 2)
- CLC (Charcot-Leyden crystal galectin)
- CLEC2B (C-type lectin domain family 2 member B)
- CRTAP (cartilage associated protein)
- CXCL14 (C-X-C motif chemokine ligand 14)
- DAPK1 (death associated protein kinase 1)
- DDIT4 (DNA damage inducible transcript 4)
- DHFR (dihydrofolate reductase)
- DLGAP5 (DLG associated protein 5)
- EIF4EBP1 (eukaryotic translation initiation factor 4E binding protein 1)
- EIF5A (eukaryotic translation initiation factor 5A)
- ELANE (elastase, neutrophil expressed)
- ETV1 (ETS variant transcription factor 1)
- FOXM1 (forkhead box M1)
- G3BP1 (G3BP stress granule assembly factor 1)
- GINS1 (GINS complex subunit 1)
- GPNMB (glycoprotein nmb)
- GTSE1 (G2 and S-phase expressed 1)
- H4C3 (H4 clustered histone 3)
- HMGB2 (high mobility group box 2)
- HMMR (hyaluronan mediated motility receptor)
- HOXA5 (homeobox A5)
- KCTD12 (potassium channel tetramerization domain containing 12)
- KIF14 (kinesin family member 14)
- KIF15 (kinesin family member 15)
- KIF20A (kinesin family member 20A)
- KIF4A (kinesin family member 4A)
- KPNA2 (karyopherin subunit alpha 2)
- LBR (lamin B receptor)
- LIG1 (DNA ligase 1)
- LMNB1 (lamin B1)
- LTF (lactotransferrin)
- MCL1 (MCL1 apoptosis regulator, BCL2 family member)
- MCM10 (minichromosome maintenance 10 replication initiation factor)
- MCM4 (minichromosome maintenance complex component 4)
- MCM7 (minichromosome maintenance complex component 7)
- MEIS2 (Meis homeobox 2)
- MKI67 (marker of proliferation Ki-67)
- MYBL2 (MYB proto-oncogene like 2)
- NAP1L1 (nucleosome assembly protein 1 like 1)
- NCAPG (non-SMC condensin I complex subunit G)
- NIBAN1 (niban apoptosis regulator 1)
- NPY (neuropeptide Y)
- PARP2 (poly(ADP-ribose) polymerase 2)
- PHGDH (phosphoglycerate dehydrogenase)
- PLK1 (polo like kinase 1)
- PRG2 (proteoglycan 2, pro eosinophil major basic protein)
- PSRC1 (proline and serine rich coiled-coil 1)
- PTGDS (prostaglandin D2 synthase)
- RACGAP1 (Rac GTPase activating protein 1)
- RFC2 (replication factor C subunit 2)
- RGS1 (regulator of G protein signaling 1)
- RNF130 (ring finger protein 130)
- SLC37A4 (solute carrier family 37 member 4)
- SMC1A (structural maintenance of chromosomes 1A)
- SMC4 (structural maintenance of chromosomes 4)
- SPARC (secreted protein acidic and cysteine rich)
- STMN1 (stathmin 1)
- SUV39H1 (SUV39H1 histone lysine methyltransferase)
- TACC3 (transforming acidic coiled-coil containing protein 3)
- TOP2A (DNA topoisomerase II alpha)
- TPX2 (TPX2 microtubule nucleation factor)
- TTK (TTK protein kinase)
- TYMS (thymidylate synthetase)
- UBE2C (ubiquitin conjugating enzyme E2 C)
- UGT2B28 (UDP glucuronosyltransferase family 2 member B28)
- YKT6 (YKT6 vesicular SNARE protein)
- ZMIZ1 (zinc finger MIZ-type containing 1)

Set: LJP006 MCF10A 24H-PHA-793887-0.37
